# CRCGN015_HEPG2_48H:J16

Organism: Homo sapiens
Source: Harmonizome dataset Carcinogenome Chemical Perturbation Carcinogenicity Signatures
Set type: small molecule perturbation
Association: gene-small molecule perturbation associations by differential expression of gene following small molecule perturbation
Measurement: gene expression by L1000 assay

n-(1-naphthyl)ethylenediamine.2hcl 100.97 um perturbation at 48 h in HEPG2 (Carcinogenome)

Increased expression (1000):
LDAF1, KLK1, HTR6, LRRC49, GPR162, CAMK1D, PFKM, GHR, PRSS16, CELA2B, CFAP69, NALF1, UBE2L6, CDC50B, ARMCX4, REM1, KRTAP5-3, ASIC4, ZNF415, PTPRN, ZNG1A, TAGLN3, ALLC, KRT83, SPATA7,
NFKBIL1, FRMPD4, CNGA1, RTL8A, ASIC2, TULP2, DPF1, GPR63, ZDHHC13, PCDHGA9, SARM1, GIPR, ICAM5, SSTR3, CRYGB, WNT7A, TAAR5, MSRA, NXPH4, ARMCX5-GPRASP2, CALB2, CCDC71, PLCH2, BEST2, ATOH1,
JHY, TEF, CAB39L, CRYM, NGF, MYO16, DOC2B, ARHGAP22, OR10J1, SLC2A4, GPR132, PHEX, PRKCE, CRYBA4, NEK11, TMEM40, OR10H3, HIC1, TYW2, FGF5, GJA5, GHRH, LDHB, KCNA1, RPS6KA6,
VENTX, EPHB1, IL25, DRD1, GPR15, INSRR, ADRA2B, TBX4, APOL5, EMX1, ONECUT1, KRT32, TP73, PIK3CA, EID1, CEP15, CACNB3, GFM1, UPK1A, NHERF2, PRDM12, GFRA4, CA7, SEMA7A, AIPL1,
LRRN2, SCN10A, IFNW1, INSL5, ADAM29, OPN1MW3, DNAI4, PAX1, TRHDE, PARD6A, TRPC4, ATRNL1, IFT56, ARHGEF9, MTMR10, HCN4, MMP23B, CRYBA2, GPRC5D, PRMT8, MGAM2, GNA15, H2AP, SLC5A2, NPY4R2,
GHSR, SDK2, PLA2G2F, CRYBB1, GJB5, PNLIPRP1, TRPC6, CLDN7, NECAB2, TAS2R1, BMP10, CCT8L2, SPATA17, OR11A1, OR1G1, LARP6, KIAA0319, CHAC1, GP9, CYP2A13, DNAJC17, SH3TC2, TNFRSF13B, SHOX, EFNB3,
EDN1, ADAM30, NPHP1, PITX3, SLC15A3, HPCAL4, SRI, IL23A, DOC2A, KCNJ1, CABP1, PDE6B, PCDHGA11, SH2D3C, GCNT4, OR5I1, INA, DRD5, B3GALT5, PRDM9, TEX13A, ZNF250, EFNA2, OPRD1, DNAI1,
DRC11, UGT1A8, FFAR3, TRIM13, LOC107985101, KIAA1614, HIGD1B, ANO2, CINP, NPFFR1, GRPR, KISS1, NEUROG3, IAPP, PRSS50, DNAH2, NYX, CRYGA, ACVRL1, AGPAT4, TAS2R3, CHRM5, KRTAP2-3, DUSP21, CHRM4,
NR5A1, RARG, DNAH6, TUSC3, CHRM2, USP29, PSORS1C1, SEPTIN5, A4GNT, PHKG2, AJAP1, PIK3R5, SSTR4, NMBR, BTBD8, APOBR, CSDC2, ARPIN-AP3S2, PCLO, HOXC5, LGALS13, KCND2, GPR176, SYP, PNMA3,
AKT3, CDKL3, FSHR, KCNB1, ACR, OR7A10, SLC9A3, SLC7A4, PTGIR, NR5A2, PDZD7, MRM1, ZBTB3, ZPBP, AP3M2, MAPK11, ST7L, IL1RAPL2, PRKG1, DNAH3, PRKAR2B, OR2J3, RIMBP2, CHST4, TMPRSS6,
KIF26B, CCDC33, DGKB, ADCYAP1, RAPGEF4, PLP2, ENTREP2, GUCY2F, FAM90A1, SLC34A1, FOLR3, GJA9, KCNA10, TCP10L, HHLA1, NKX2-5, PAPSS2, SERPINI2, LDOC1, KLK15, AANAT, EHD2, PDE1B, SLC30A4, GRIN2B,
NRDE2, FUT1, TMEM143, TSKS, KCNE1, SLC22A14, STXBP5L, PRSS22, ADGRF1, SLC24A4, ANKRD37, TRPV5, DYRK3, CLDN14, IL12A, CDH9, OR1A2, OR12D3, ARHGEF38, PAX7, GNG13, BSN, CALCR, TLL2, H4C7,
H2BC17, AGAP2, DSE, LINC02210-CRHR1, MEAK7, PRR15L, GPR173, PITPNM3, IFT27, OR1E1, BMP5, FGF16, KIF24, CHRNG, KCNJ5, GATA1, AMHR2, ZIM2, IRF6, OR3A2, EGF, CRELD2, TAS2R13, CCDC177, AQP8,
POU6F2, GJA3, BRSK2, CACNG2, PEX5L, PPP1R13B, LYZL6, GPR21, BFSP2, NCR1, FAABTP, TMEM8B, PLA2G1B, COLEC10, KIR3DL1, OR7E24, GPR85, SOSTDC1, RUNDC3A, IL22, CFAP45, PRAMEF13, RNF122, HROB, SLITRK2,
TAS2R16, OR2H1, AP4M1, RASL11B, PCDHB8, PRKCG, CETN1, CUZD1, PMFBP1, NDUFAF5, TREX2, GNGT2, MCHR1, UNC5C, PGM5, NTSR1, LRRK1, DIPK2B, JPH3, RFX1, PRLH, BICDL1, HESX1, GRIK3, STARD8,
GCG, NTRK1, GPR68, CXXC4, S1PR5, SIGLEC8, CLCNKB, CLXN, MOCS1, EFR3B, ELAVL4, PEX7, MSI1, TSHZ2, KCNQ4, POU3F3, ZSCAN9, TBX5, CCDC87, RASL10A, IL1B, ZNF671, OR3A3, MOGAT3, HTR1E,
ZNF215, NPBWR2, TAS2R4, TPSD1, PRH1-TAS2R14, LINC02854, MC5R, PRKN, IL12RB1, GPRIN2, SSTR2, STYK1, ST6GALNAC2, OVOL3, GUCY1B1, CHRNA4, H2BC15, GABRA4, FGF23, EMILIN2, OPN1SW, CACNA1C, G6PC2, HTR1B, ARHGEF5,
NPVF, NCS1, SPATA6L, GPR6, ZNF214, WRNIP1, AGTR2, SPIN2A, VPS50, CYP17A1, CLDN8, KCNC4, CASS4, KLK5, PPIL6, LIN37, LEFTY1, ASCL3, NACAD, ZFPM2, SCN2A, CARD14, PYHIN1, TREH, ETV7,
SEC14L5, MLNR, PRRG2, PID1, MMP2, MMP27, SOX1, FOXL1, TPSG1, IMPG1, CACNG3, OR3A1, CD200R1, DRD2, FKBPL, TRNAU1AP, RFX3, MC3R, FGF22, WNT6, CNPY4, NPTX2, OR2W1, SLIT3, CAPN11,
PSG7, WNT2B, MS4A2, FKBP6, ARL4D, BMP15, RUSC2, NOVA2, RSPH14, IL1RAPL1, ITGA8, MROH9, RNF17, TULP1, FABP6, GRM7, BARX1, NTNG2, CAPN9, USH2A, INS, MUC3B, RAB40A, B3GALT2, RXFP3,
PROP1, THRB, CELA2A, CIBAR1, SIGLEC9, ATP8B3, RASA4B, HAPLN2, CMKLR1, ADAMTS12, TMEM223, PCDHA9, CA5B, TRIM49B, TSNAXIP1, B3GALT1, ADAMTS8, IFNA5, MOB3B, GRM5, AVPR2, SPI1, DLGAP2, ALX3, ADRA1B,
AMPD1, KCNB2, MPPED1, FSCN2, PIBF1, CDCP1, SLC12A1, ZNF175, SCN3B, IFNA1, PREX2, PGBD5, DOT1L, BAIAP3, PAQR5, ZNF221, PRRG3, INHA, OCM2, MSTN, TDRKH, ATP2B3, MLLT1, GALNT8, PTPRT,
CYB5R5, RAPGEF3, RAB3D, GRIK4, EXOC6B, GNAT1, BUB1B, ADTRP, DRP2, KCNH1, RASAL1, F2RL2, SPMAP2, ADAM11, UGT2A1, EML1, OR1D4, NSUN7, HOXB1, FAM135A, TRHR, ACTL6B, DNALI1, KCNN1, MYO3A,
LBX1, TSPAN2, RAB43, CYSLTR2, CHD6, BBS9, TPBG, ARHGEF4, DYNC2H1, TMEM265, RAD21L1, GFOD2, ZNF287, ARMCX1, PAX4, ASXL3, PGP, RPGRIP1L, SNX7, NHERF4, GPRIN1, TAC4, APOBEC3G, CSRNP3, TPH1,
LFNG, HTR3B, FOXB1, B3GNT4, MYO15A, PDE12, ZNF35, KRT24, SPAM1, MTNR1A, NOS1AP, RHBDL1, RBPJL, TTC22, SLC18A3, GUCA1B, CCDC121, DNAJB5, VWA7, INSL6, OR2F2, CD300C, XCR1, NFATC4, JMJD4,
ST8SIA3, KANK3, TRIM49D2, PDE6A, LGI2, SEC14L4, HRH3, PSPN, OR1D2, P2RX3, CELA3B, MYF5, SATB1, VASH1, CASR, CDH8, KRT35, ALOXE3, KIR2DS4, LMX1B, PRSS23, ZNF34, GLI2, SPON1, MAGEL2,
PDHA2, BTG4, ADAMTS20, P2RX6, C5AR2, OR2J2, PKDREJ, LOC128966586, TBCEL, ZNF354A, PCDHGB5, GAGE1, SIGLEC6, DNASE1L2, SYN2, SERPINB2, DENND2A, HAND2, LRRC36, CFAP43, PGLYRP4, HDGFL3, HOXB8, NTSR2, SSX1,
SLC22A2, PLSCR2, SIRT4, MS4A12, KCNK13, SHCBP1L, GPR12, CALY, MIMS2, ADAP1, ADAM18, HTR1D, NHLH1, SYNPO2, ZNF141, MC2R, GPR32, MSR1, CALHM2, CCL7, BRME1, PCDHA6, TIMP2, PAPOLB, VGLL1,
MYBPH, CNKSR2, CACNA1B, ZNF688, IQSEC2, PDYN, FNDC8, TACR3, CEBPD, H2BC3, DKKL1, AMH, PPOX, PCDH11X, TNFRSF8, ZNF507, RHEX, CLBA1, EPN3, ELMO1, CDH20, PTK2B, ZNF154, TEX12, HAO1,
GRM6, PCDHB1, RPS6KA4, CPLANE2, E2F2, CDK5R2, NPR1, PCDHGA10, FEZF2, GK2, TCF21, GHRHR, FAAP24, TBX6, SSBP2, MAGEC3, TTC9, UBQLN3, COL19A1, IFNA16, SLC1A7, FOXH1, SCN4A, CD101, GUCA2B,
DCX, GRK4, PPARD, POMC, BEGAIN, VPS35L, ADAM21, PYY, IFT54, KCNN3, MAGIX, LHX3, PCDHGA1, SAMSN1, B3GALT4, GABRD, FAM153A, DGKQ, NRXN3, EPHA7, ERO1B, OTUD7B, GPR75, H2BC11, MYH4,
ZP2, CDK5, OTOR, ZNF225, GABRB3, CRHR2, SH2D4A, CELA3A, HRH4, PARP11, GUCY2D, ADCY10, TEX15, NXPH3, RLN2, BNC1, ETV2, SCAMP5, TTC23, ZNF350, MAP3K13, EGR4, UPK2, P2RY4, STK10,
FGD2, PHF13, HSF1, NIPSNAP3B, LOC102725023, TUBA4B, JCAD, SCN8A, TM6SF1, TNFAIP8L2-SCNM1, NTN1, CDSN, CAV1, BET1L, DUSP28, CDC42EP2, PRDM5, THAP10, LSAMP, SLC18A1, GRAMD1C, CELF3, ZFP2, DGKI, TSSK1B,
FGF3, NOX3, TNNT1, SORCS3, GPR25, FAM163A, ZKSCAN4, ST8SIA2, ACTL8, MSH4, PLEKHH3, POU3F4, CHRNB4, ZNF500, GPATCH2L, CAMKV, KIR2DS2, KIF25, CENPQ, HILPDA, ANKS1B, IFT140, MPP2, TSHB, FBXL18,
ZNF623, GPR31, UCP1, ETV3, RFX2, SLC6A5, LILRB5, ADCYAP1R1, BCO1, FLNC, DYRK1B, PDE6H, ZNF557, RIMS3, PSENEN, DIAPH3, CD22, CIAO3, SPINT4, TREML2, KERA, RIMS2, ZNF467, NRGN, GPC1,
SLC9A2, TNFRSF11B, PTGDR2, SACK1E, GABRQ, KIAA0513, NOTCH4, KRTAP9-9, PCDHA3, SAYSD1, SPOCK3, ZNF157, RYR2, IFNA10, ALOX5, NMUR1, S1PR2, RECK, BDKRB1, SEPTIN4, DRC3, PGK2, KCNQ3, DIRAS2, CTAGE1,
WNT7B, UNC13A, IQSEC3, DNAH17, MAPRE3, FRMD1, CABP2, PTGER1, FBXL7, SLC8A2, ADRA1A, TSC22D3, LIN7B, CYB5R1, OR2C1, RFPL1, AMBN, NOTCH1, MYH15, CYP7B1, HOXD12, ADRB1, AMIGO2, FAM149A, KATNIP,
CACNA1F, ELOA2, SPACA1, CSN1S1, ESR2, ZNF132, TFDP2, CLPS, ARL4C, PDE4A, OR2B2, DUSP4, BCAT2, ARC, KIAA0408, FAM246A, NPFF, THG1L, RAB3A, DNAAF8, DNAJC28, TAS2R8, CCDC40, RIMS1, GAD2,
RNF25, SCRN3, AVPR1A, VN1R1, NDOR1, TEX30, CAPN1, PRAMEF10, PLA2G2E, LRRC32, PDCD1LG2, TMSB15C, ZNF254, NTN3, ARL15, ZNF234, COQ8B, TEC, FOXD2, MUC1, SNCB, H2BC6, OR1A1, CALCRL, TRIM11,
SPINT1, SPRYD7, TACR2, AICDA, POM121L2, NCR3, KCNE2, RORC, AK5, CRYBG2, EFHC2, CLEC4E, PNLIP, FAT2, SV2A, OR2F1, TUT1, GSC2, TAB1, IRF5, GPR27, FOXE3, MORC1, MARCHF1, NEUROG2

Decreased expression (1000):
RPS4Y1, ANXA5, ALDH1A1, RHOB, S100P, APOH, APOA2, APOB, ETFB, AHSG, APOA1, ITIH2, SLC5A6, SKIC2, AGMAT, HMGA2, NFIL3, CEBPA, CD320, OXA1L, ZDHHC6, MCUR1, RNASE7, PCBD1, LYZ,
A2M, GDF15, HPD, UBP1, MTPAP, CHPT1, MGST2, ASPSCR1, YTHDC1, DDX5, ODAM, TRPC4AP, IST1, APOC3, EML4, RPS6KA3, C5, SEC23A, MTTP, AMBP, PPP2R3C, RNF220, PEBP1, PYCR1, CLTC,
ATG9A, NCOA4, IL17RB, FKBP3, CRLF1, GMDS, ACIN1, ABCC2, AKIRIN1, RSAD1, SRP54, CXADR, STK25, CHMP4B, PTCD3, B4GAT1, HLF, ORM2, YME1L1, MAP4K4, SLC25A13, RPN2, ANKRD17, WDR43, CSE1L,
FBXO7, ID2, SERPINC1, IPO4, AKT1, LYRM1, COL9A3, MBNL3, ASCC3, UQCC1, APOE, NEDD8, CHKA, IDH1, HDAC1, YTHDF1, IBTK, AFG3L2, PROS1, BIRC2, TXLNA, ARGLU1, VIL1, NNT, ATP6V1G1,
MARCHF7, SCAND1, IGF2R, IGFBP1, CDK4, SLC16A6, ORM1, SERPIND1, TARBP1, SUPT16H, SEC31A, VAT1, SERPINA7, NHERF1, MRPS7, FTL, SIAH2, EHBP1, CASC3, CDPF1, CNDP2, CASP7, FGG, P4HB, CRYZ,
WAPL, NCOA6, APOC1, STOM, TFB1M, RBP4, CSK, OSBPL9, ARL5A, HSPA5, PRPSAP1, EZH2, PIPOX, RAB4A, PPP2CA, CPB2, RBM6, HACD2, ATP5PD, ACY1, BLVRA, WDR12, GPC3, RBM38, TPX2,
NPR2, ABCE1, KHDC4, GALE, FASTKD5, UROS, SSR1, ETNK1, ASGR1, GPBP1L1, YTHDF2, ASGR2, NCBP3, COCH, PUM2, SLC39A6, C1GALT1, MCM3, SNX5, SLC41A3, PSMG1, ZBTB11, SPHK1, QDPR, SREK1,
ANP32B, CFI, ACTG1, SRSF2, FOXK2, XPO1, PMPCA, NEMF, TIGAR, GOLPH3, SESN1, SULT1A2, CCNA2, NAP1L4, DUS1L, MEMO1, SMG8, ABCG5, PFAS, KMT5B, FBF1, EAPP, PHB1, SAA4, SPOP,
SSUH2, PPP1R8, USP8, FGA, PRMT5, LYSET, CTSA, FXN, SEC16A, GCSH, LRPPRC, CHMP7, APMAP, HADHB, SERPINA3, CD164, NELFCD, STX16, IARS1, OGFOD1, HERPUD1, GRSF1, UQCR10, SCAF8, NCSTN,
POLR2B, RPL36AL, KDM3A, RPRD2, PARP4, PABPN1, JPT1, FAM53C, RBM39, EIF3B, SLC35H1, TXNDC5, PLAC8, CHD1, RETSAT, ATMIN, ZMYND11, KIF5B, CAPRIN2, TBP, SLC7A6, PLOD1, CCT3, PGC, SEH1L,
IGF2, CD99, MRPL19, PROM1, SDR39U1, PRDX1, RPS15A, FNBP4, NPIPB5, SLC17A9, ALDH18A1, NFS1, ATP7B, HNRNPR, YIF1A, FGB, YRDC, RELN, SMIM10L1, APLP2, CTPS1, COPB1, SERINC1, NR0B2, PCYT2,
DHRS11, HEATR1, LASP1, WDR6, FABP1, DNAJC15, IARS2, ASXL1, CNNM3, CYP27A1, TBCB, ERLIN1, B2M, RAB5IF, ZHX2, UTP18, DYNC1H1, TESC, ATP6V0E2, FOXRED2, INPP5A, SLC25A2, GALNT2, RBM14-RBM4, PM20D1,
PARN, INTS13, ZMPSTE24, SIRT7, ECHS1, DMAC2L, NISCH, C2CD5, ACSS3, BZW1, NDRG3, MARCKSL1, PNPO, ANAPC1, TIMM23, PIGG, ASDURF, VDAC2, GUF1, PON2, TM9SF3, IGF2BP2, APOM, CCDC6, URM1,
GRB2, ZBTB24, SPTLC1, PTGDS, SIGMAR1, AAR2, HSPD1, YAP1, VDAC1, UBIAD1, HNRNPK, ARL6IP1, NUBPL, WAC, PJA2, ARFGAP2, RPS27L, IQGAP2, TUBG1, TM9SF1, KPNA2, CAPN7, RPS26, ARHGAP12, PREB,
MED24, P3H1, NAA35, EIF5B, TMEM185B, PYGL, TNFRSF10B, SERPINF1, STAU1, MTO1, PIK3R4, NOLC1, TXNDC9, BST2, ISCU, PPM1H, KPNA3, HSPE1, C4BPB, COX15, SLC47A1, AXIN1, STAM, HNRNPDL, SRSF9,
VCP, CSTF1, SLC19A2, ANKRD10, LOC128031832, GMPPA, LBR, MEX3C, SERBP1, ZNF593, PPP1CA, TBC1D4, NIP7, RPS6KB1, DNAJC10, TSPAN14, REV3L, SAC3D1, TAF11, CST3, TM9SF2, NIPSNAP1, TRIAP1, TIMM13, ABCB6,
PECR, RBM28, MRFAP1L1, MED17, UPF2, NAGPA, PSME2, PNN, USF2, BUD23, RNASE4, CORO1C, CLOCK, RETREG3, DGKD, PSMB5, KIN, TCERG1, CPVL, IDE, GOLGA8A, LAMP2, LUC7L3, ASXL2, NRIP1,
FAM193A, RPS27, AKAP8, CYP1A1, YARS2, PCMTD2, TIA1, TENT5A, TMEM135, ZBTB35, YWHAB, ASAH1, MCM10, CPNE1, HADHA, CH25H, CNPY2, UCKL1, NUP210, MRGBP, HACD3, ETV4, TMX1, ENOPH1, SLC38A10,
TGFBR2, RTRAF, DCXR, MICU2, TOR1AIP2, BCLAF1, TOR1AIP1, DENND10, CNOT7, SOAT1, VMP1, A1CF, CIDEB, SRRM1, CD58, SIRAL2, RNF34, RNF114, PRP4K, TMEM123, DNAJC9, MSX1, TJP2, SS18L1, ATP1B1,
NAE1, EIF3CL, HNRNPH2, BCAS3, GPATCH8, PPM1D, MRPL3, RANBP9, EFNA1, CDCA4, CAPZB, DNAJC5, TTC28, SHOC2, NARS1, RPIA, TLE1, MUL1, SEC61B, ABCF3, PSMA3, LRP5, MSL2, KLC1, ATP5MC1,
DUSP9, SAE1, LCAT, PPP6C, PDE3B, DENND5A, DONSON, ZNF587, TRIM26, SNX24, FGL1, DNMT3B, ISCA1, SCFD1, ATAD2B, NFKBIA, PLEKHB1, F5, DDX56, ERP29, STX17, FAM8A1, MLEC, TRIP12, LOC112694756,
TTC38, DDB2, KANSL1, EIF1AY, SFI1, ALG8, RIOK2, LRRC59, KIF20A, ANAPC5, COMMD3-BMI1, MTUS1, POLR3E, PRPF4, CSTF3, HAUS4, PRPF39, NACC2, MMP24-AS1-EDEM2, PISD, CAPNS1, XYLT2, DAD1, BECN1, TRAM2,
VPS26A, NCBP2, NDUFA10, ADI1, DKC1, SAP30BP, HELZ, SACS, ARFGEF2, NOL8, TSPAN3, MRPS2, NT5C2, SRSF3, DHRS2, HEXIM1, SRSF10, SLC20A1, JMJD1C, MZT2B, SLC35D2, GTF2H5, POTEF, SNF8, KIAA0232,
KIF1B, TMEM131, AKR1D1, PRKAR1A, POLA1, UBE4A, HNRNPA2B1, SULT2A1, FLNA, G3BP1, YTHDF3, SLC27A2, SLC39A14, KAT7, SECISBP2, CTSH, SETD5, MED13, MAGED4B, ATP13A1, TERF2IP, PDSS1, GK, PHF10, DUSP3,
APEX1, PRCP, BMS1, SNX6, GNPAT, COASY, NPC1, CRYL1, DHCR7, COLGALT2, RBBP4, PDF, SMCO4, STAMBP, SFPQ, EMC6, F7, SCML1, SMC5, IMPA2, WDR45B, MMS19, SH3BP4, NUP98, WDR1,
RPS13, LANCL1, PIEZO2, HAPSTR1, TSPYL1, MAP2K3, ABCB4, BAZ1A, MAGED1, PIP4K2A, HSP90AA1, NCK2, USP1, LAIR2, SUMF2, ZCCHC8, IL2RG, CTSB, JARID2, ZNF189, CDK6, DKK1, CEP43, UBB, UCK2,
ELOVL2, SEPTIN2, RBBP6, PPP2R2A, DHX29, MDN1, CDC20, AUH, NSMCE4A, ARID4B, ANG, ATP1A4, NRBF2, PARP1, DERA, ACOX1, CEMIP2, ZNF556, BLMH, NUP85, ACSL3, HEBP1, GGNBP2, USP14, PHB2,
ADGRA3, MGA, ARFGAP1, SLC35A5, AGPS, SERINC5, TUBD1, BCL7B, SLC35B1, SOAT2, DCPH1, ENDOG, GDI2, HACD1, PEX13, SYNGR2, GLRX, IL32, MRS2, ADO, KDM5D, PTTG1IP, SEC23IP, MTIF2, MMD,
PHKB, SPATA20, RFK, TOMM34, HNRNPD, SMPDL3A, PFN1, SEPHS2, HLA-A, GPM6B, EP300, SPPL2A, TF, HKDC1, EDF1, MTG1, LRPAP1, MBL2, MTCH2, TRIM28, ELAVL1, MCM5, UTP20, SLC43A1, CARS2,
RPS27A, RPP38, LGALS3BP, NCOA3, ZDHHC24, RBM4, ZZZ3, LMAN2L, PIGB, ADPGK, HNRNPF, RBM10, HEATR3, CCL20, IKZF5, AGAP4, EIF4B, DSN1, EMC8, HMOX1, RPS29, PCBP4, GLT8D1, PRKCZ, FMR1,
EPRS1, PUM1, CDC123, CMC2, CNRIP1, CERS6, NUP43, TRAPPC8, ASAP1, DNM1L, MRPS30, PANK2, ABCB1, FRS2, UBA1, PTPN12, RNMT, NOL11, GALNT1, AIMP1, PEX10, TBCA, SH3D19, SP3, UXS1,
PSMD10, NT5C, ANP32E, PPID, MRPL23, TMEM87A, OTUD3, PSMB1, DDOST, NDUFS5, VPS54, POP5, DAZAP1, CHSY1, PMP2, METTL17, ERBB3, CDCA3, TACC3, NQO2, TMUB2, RALGAPB, HDLBP, PCNA, RPS6KA1,
USP36, RETREG2, GIGYF2, CRY1, BICD2, TMEM33, TBX3, TGOLN2, SLIRP, XPOT, SPG7, KRT10, POGLUT1, NANS, UNKL, COQ2, ASF1A, CEP85, MAP3K4, MAPK6, RPS3A, CDR2, SDAD1, SLC22A3, RDH14,
IVD, RBM15, GPS1, ATP1B3, U2SURP, VPS4B, LTF, WDR82, GOT2, PITRM1, EPB41L2, C1GALT1C1, EMC1, GOLGA4, ENTPD6, ALDH9A1, ELL2, UNG, SPTSSA, SACM1L, PDCD11, RBM25, MRPS35, MBIP, G3BP2,
CMPK1, FABP5, KANK1, MEAF6, PSME1, GTPBP8, SLC26A6, ZC3H7A, MAPRE1, FLVCR2, TSR1, GSTT1, GIPC2, USP7, MED23, MTARC1, GLG1, PMF1-BGLAP, ELF2, MRPS16, ZNF512B, CCDC85C, BRCC3, MATN3, NEK9,
ZMAT3, ALG6, PAICS, GCH1, PPFIA1, NUP62, GOLGA3, TTF2, KIF14, ZBED1, TOP2A, HSD17B11, HHEX, LOC128125822, CYTH1, GGH, RCOR3, DPP3, NELFA, PDHA1, PLIN3, PLIN2, SMCHD1, MPZL1, MRPL46,
RTCB, FN3KRP, DLGAP5, FAM169A, RANBP2, SEC13, SKIC3, ALG9, ITIH3, PLAGL2, HNRNPM, ASH2L, ATP5F1A, AKAP17A, CTSC, ATIC, EIF4EBP3, HSD17B7, CLK4, PROSER1, CTCF, PDIA6, CLTA, FAM50A, LRBA,
SRSF1, GYG2, NFE2L2, SEC61A1, CCT7, SLC2A8, COX5A, PDZK1, HAMP, RBM12, NPLOC4, NDUFB1, SHCBP1, RBM5, SIRPG, PRPS2, PDIA4, MED28, SEC24A, HSD17B10, ANKRD40, ZNF518A, RPL9, PAAF1, NSMAF,
ZNF266, THOC2, TOMM70, LLGL2, BTN3A2, FKBP10, RPLP1, MUTYH, RNF4, UAP1L1, EVL, ESF1, STAT3, SBNO1, EIF4H, TGFBI, GMPR2, SOBP, PTER, PTBP1, LARP4, APPL2, MOAP1, FADD, MYC,
GCNT3, HSPA9, RMND1, EWSR1, TUBB4B, ERAL1, HSD17B12, MAP4K3, TMEM267, FNDC3B, UQCRH, UGGT1, RMI1, DDB1, EIF4E, AEN, SLC25A3, CCT6A, CRTC3, GTPBP4, LGR4, UQCRC2, BNIP2, LAMC1, MARF1
